Organism: Homo sapiens
Source: Harmonizome dataset LINCS L1000 CMAP Chemical Perturbation Consensus Signatures
Set type: small molecule perturbation
Association: gene-small molecule associations by differential expression of gene following small molecule perturbation
Measurement: gene expression by L1000 assay

Increased expression (279):
MRPL12, NME1, CIRBP, GPS1, CBX8, ARF5, BICDL1, ARL6IP4, PXMP2, ARPC1B, PPP4C, TWF2, ZNHIT1, CENPX, ERCC1, RAB31, PRMT1, RALY, FAM76A, LINC00652, OGFOD3, UGCG, ST3GAL4, ASPSCR1, HSPBP1,
ABCB8, SNX17, UBE2S, MAGEB2, BIRC5, NDUFB7, PCYT2, DCXR, KIF25, LZTFL1, CNTFR, HS1BP3, ISOC2, PPP2R1A, ULBP1, YIPF2, NDUFC1, ADRA2B, TPD52L2, UBE2M, TRMU, MXD3, PLA2G4C, GPX4, GLB1L,
SIRT6, SNRPN, ACOT8, LMAN2, GNAI2, RAC3, HEMK1, AAMP, KDELR1, CCL21, PSMD13, ARPC4, GFER, H1-10, CAMK1, G0S2, PPFIBP1, ELP5, KRT33A, TMEM106C, FZR1, TUBA1A, LSM4, NDUFB11, CERS6,
TRIM31, BCL7C, LYL1, SERPINA3, TMCO1, CXCL3, MZT2A, NELFB, AUP1, SLC25A10, SAP30BP, BET1L, POLD1, S100A13, ATP4A, NRBP1, HNRNPL, WDR70, NEURL1, EYA4, SIVA1, FAABTP, RWDD2B, AGBL5, BSG,
EMC9, GPX1, FSHB, COPE, SURF1, GLB1, LAMC3, SMARCD2, BUD31, RHOB, P4HB, SPHK1, RHBG, SPI1, UBXN6, NCAPH2, YBX2, RAB8A, PROCR, H2AC13, ABHD17A, SSR3, POLD2, PPP1CA, ATF6B,
CGREF1, PHF7, POLR2I, MCOLN3, ZMAT5, NFKBIB, RHOC, SLC25A30, NPY6RP, PSMD8, CDK6, HGS, GUK1, DBP, PRDM12, CASZ1, RAB40B, WSB1, FPGS, LGALS1, HES2, MRPL23, DNAJC4, S100A14, GET3,
FMO2, USF2, GRM4, ETFB, TAS2R13, IFITM3, ATP6V0B, PMVK, REX1BD, GPR18, PRDM8, TEX13B, FAR2, SNRPF, CPNE1, ARMC7, TMEM160, CIB2, CST8, GABRA1, SUB1, NTAQ1, ATOX1, CHRNG, GRB2,
OXLD1, MRAS, U2AF1, COPS6, MT3, ACVRL1, SOSTDC1, GFUS, GAMT, U2AF2, NUTF2, B4GALT7, P3H4, SLC25A11, CLPTM1, TNP1, POLR2E, NDUFA9, ARHGEF1, GTF2H4, SLC35F6, LGALS4, POLR2J, NFKBIA, YJU2,
TFDP3, TBX10, PDCD6, CNGB3, CLU, ARHGDIA, NAP1L4, CD79B, CXCL5, TBC1D29P, NXT1, CDH16, GRM1, GAGE1, EIF4EBP1, PLD2, CEP131, IFNAR1, CARHSP1, TFAP2B, PTPRH, DUSP21, SPTB, RARRES1, GADD45GIP1,
MAX, MAP3K13, SERTAD3, PDCD1, EDF1, CCDC57, RPL36, FBXO40, SNRNP40, PPP1R37, AP2S1, UQCRC1, NFKB2, PKD1L1-AS1, EFNA2, TSPAN5, CSRP2, POM121L2, SDC1, SCAND1, MPG, MVP, LYRM4, MRPS15, CCDC68,
BCKDHA, IRF7, ST7L, BAALC, NDUFS6, MYO15A, RUSF1, ZNF821, APMAP, H2AC25, CR2, SLC39A1, MECR, OGDH, CADM3, PGLS, PLEKHO1, DDX39A, PTPA, HFE, MOSPD3, GRM6, PREX2, TMED9, PRPF19,
RAB8B, DTYMK, MYBPC3, LAGE3

Decreased expression (320):
RPS23, USP6NL, SRPK1, IQGAP1, USP25, PAIP2B, SSH1, RPL7A, SEC63, RPL41, RPL21, UPF2, MTM1, RNF111, RPS18, ZFC3H1, ARID3A, RTF1, FOLH1B, GLS2, AQR, GYG2, APC, ASXL2, PALMD,
TRAPPC10, XPOT, AUTS2, RAPGEF2, DDX42, FAM193A, FNBP1, ZNF106, RPL23A, PITRM1, AARS1, MIEF1, CNOT1, WDR59, TNFAIP1, DUSP7, KLHL20, VPS54, ZBED4, OR7A10, CDC42BPA, UPF3B, DDX5, MYH10, NIN,
ATP2A2, RRP1B, RAP2B, ZSCAN32, STK38L, ANKS1A, SNX27, TRIM27, EFNA1, PRDM4, MAN1A2, IMPG1, TUG1, RIPOR2, RPS10, PHKB, KLKB1, RHBDF1, POLR3E, ECPAS, SLC22A1, ELK4, SRPRA, STAT1, LRP8,
MYO1D, MAP2K4, PEX1, RARS1, LMO7, FAM20B, ADAR, ZC3H13, SNTB2, YIF1B, ARFGEF1, FSCN1, ATF7IP2, PDXDC1, PNISR, CEP55, CDK13, MTOR, AGTPBP1, TRIP12, PURG, CDH1, ANKRD17, BTAF1, ABCC10,
LRAT, CDK2, POGK, EPRS1, FNBP4, SMARCC2, ZNF141, ATXN7, EIF4ENIF1, AFF1, DDX17, R3HDM1, TRIM44, MAN2A1, PSMD7, MAP2K1, SH3BP4, SGMS1, PRRC2C, DHX16, RREB1, CTPS1, CYP26A1, PPM1B, PTH,
SMARCA2, ZC3H11A, EHBP1, CYP2C19, MS4A2, ACAD8, ZNF638, ZFYVE26, DNAJC16, DOCK2, LONP2, SECISBP2, TRIM32, DST, CTRL, OPRK1, AGO2, GSPT2, WWC3, DVL3, IQCB1, AASS, CRHBP, CLCC1, SPG11,
ZBTB39, GRB10, ZC3HAV1, ZNF236, ZNF609, COL5A2, PDIA5, AP3B1, RPS24, PIK3R4, UNC119B, TRIM24, AVEN, FASLG, IL13RA1, IK, ARHGEF26, RAB3GAP2, MAP3K4, ROR1, ZC3H14, TTC17, ADNP, ZMYM2, TADA2A,
MTARC1, LCOR, TCERG1, ADAM23, ATAD2B, EDRF1, TSPYL4, UBE3A, PPP2R2A, CREBBP, PLAGL2, GABRA5, CLPX, STX6, C2orf68, SLC35E2B, WNK1, SYNRG, PLAG1, HIVEP1, RPS6KC1, HSD17B4, CAB39, NOTCH2, MAPK14,
PSME3IP1, MCCC2, PROSER1, MTMR3, PIK3CD, PITPNA, HAUS6, CRTC3, RXRA, FAM168A, GREB1, BPTF, LPA, PPWD1, ZFAND5, TPR, PALB2, TJP1, GNRH1, IGFALS, RNF8, DYRK2, NCOA6, COBLL1, MDN1,
KCNB1, SH3BP5, MAP9, HSP90AB1, UBE2G1, NUP153, DDX46, ACSM3, SMG8, ROCK2, PURA, LARGE1, RPS4X, HIC2, ST3GAL6, TCF7L2, GPATCH8, EPB41L4B, BTN3A2, MGAM, AFG2B, STX17, USP3, SVIL, FHOD3,
GAL3ST4, RBM6, FOXO1, GLRA3, PLAA, HERC1, SEC31A, JAK2, PLXNA1, TAP1, KIAA0232, CPEB3, TRIM22, TYRO3, FOXJ2, UPF3A, SLTM, PPP1R11, ITPKB, NLRP1, QRICH1, CAMSAP1, HECA, NF1, REC8,
PCBP1, EIF4B, SERPING1, SCRN1, ROCK1, HSPA12A, EHD3, APOF, RASSF2, TGOLN2, ARHGEF6, ACOXL, NCOR1, NKTR, SETD6, IFNA8, ALDH18A1, ACLY, RCOR1, KMT5B, RBM34, NCAPD3, RERE, EML1, QTRT2,
KIF2A, RPL31, JPT2, PCNX1, BCLAF1, PRC1, MERTK, SOX13, C9orf78, WNT10B, SMC1A, RPL9, TULP4, NFX1, NEMF, SYNJ2, TIMELESS, RSF1, NAA60, BTG2

Gene list: BRD-K56086519
